Gene set: CPC006 VCAP 6H-unc0321-10.0
Species: Homo sapiens
Database: Enrichr library LINCS L1000 Chem Pert
Set type: genes differentially expressed after treatment with a drug or compound
Resource: https://clue.io/

Up-regulated or higher (20):
DCLK1, FOXG1, PTPRA, TNFRSF4, HHLA1, ZNF83, KIF15, ZNF862, OGT, JAG1, DCHS2, INPP5B, YME1L1, BCR, ZNF821, BMP8B, PTPRJ, ERBB3, GTF2E1, ATAD2

Down-regulated or lower (29):
- SERPINB13 (serpin family B member 13)
- PPP1R14B (protein phosphatase 1 regulatory inhibitor subunit 14B)
- ST3GAL5 (ST3 beta-galactoside alpha-2,3-sialyltransferase 5)
- RAP2C (RAP2C, member of RAS oncogene family)
- RPA1 (replication protein A1)
- FRZB (frizzled related protein)
- AKT3 (AKT serine/threonine kinase 3)
- VAT1 (vesicle amine transport 1)
- SLC25A4 (solute carrier family 25 member 4)
- RFC2 (replication factor C subunit 2)
- PKLR (pyruvate kinase L/R)
- PRAF2 (PRA1 domain family member 2)
- PRX (periaxin)
- CDC25B (cell division cycle 25B)
- CTSE (cathepsin E)
- KXD1 (KxDL motif containing 1)
- DAG1 (dystroglycan 1)
- GFPT1 (glutamine--fructose-6-phosphate transaminase 1)
- POLD4 (DNA polymerase delta 4, accessory subunit)
- DYRK1B (dual specificity tyrosine phosphorylation regulated kinase 1B)
- INTS3 (integrator complex subunit 3)
- BAIAP2 (BAR/IMD domain containing adaptor protein 2)
- COMMD8 (COMM domain containing 8)
- NPEPL1 (aminopeptidase like 1)
- REEP4 (receptor accessory protein 4)
- CORO1A (coronin 1A)
- LIMK2 (LIM domain kinase 2)
- DAXX (death domain associated protein)
- RREB1 (ras responsive element binding protein 1)
